BRD-K85402309_dovitinib_A375_24_h_1.11_um
Homo sapiens, Harmonizome dataset LINCS L1000 CMAP Signatures of Differentially Expressed Genes for Small Molecules

Set type: small molecule perturbation
Association: gene-small molecule associations by differential expression of gene following small molecule perturbation
Measurement: gene expression by L1000 assay

Increased expression (92):
- ANXA4 (annexin A4)
- ZMAT3 (zinc finger matrin-type 3)
- TMC5 (transmembrane channel like 5)
- ABCC3 (ATP binding cassette subfamily C member 3)
- C1orf116 (chromosome 1 open reading frame 116)
- CES2 (carboxylesterase 2)
- NEAT1 (nuclear paraspeckle assembly transcript 1)
- PHLDA3 (pleckstrin homology like domain family A member 3)
- DENND2D (DENN domain containing 2D)
- CCNG1 (cyclin G1)
- IER5 (immediate early response 5)
- CD55 (CD55 molecule (Cromer blood group))
- STC2 (stanniocalcin 2)
- DDIT3 (DNA damage inducible transcript 3)
- SEC22B (SEC22 homolog B, vesicle trafficking protein)
- IFI6 (interferon alpha inducible protein 6)
- FDXR (ferredoxin reductase)
- ATP2B1 (ATPase plasma membrane Ca2+ transporting 1)
- HTATIP2 (HIV-1 Tat interactive protein 2)
- LIMCH1 (LIM and calponin homology domains 1)
- PTP4A1 (protein tyrosine phosphatase 4A1)
- PLK2 (polo like kinase 2)
- CFB (complement factor B)
- CDKN1A (cyclin dependent kinase inhibitor 1A)
- PDCD4 (programmed cell death 4)
- MDM2 (MDM2 proto-oncogene)
- LGALS3 (galectin 3)
- SARS1 (seryl-tRNA synthetase 1)
- FLRT3 (fibronectin leucine rich transmembrane protein 3)
- GADD45A (growth arrest and DNA damage inducible alpha)
- PHYH (phytanoyl-CoA 2-hydroxylase)
- NPDC1 (neural proliferation, differentiation and control 1)
- AHR (aryl hydrocarbon receptor)
- CARS1 (cysteinyl-tRNA synthetase 1)
- TTC39A (tetratricopeptide repeat domain 39A)
- CYP4B1 (cytochrome P450 family 4 subfamily B member 1)
- IRF9 (interferon regulatory factor 9)
- BTG2 (BTG anti-proliferation factor 2)
- H2AC6 (H2A clustered histone 6)
- TMEM59 (transmembrane protein 59)
- RSRP1 (arginine and serine rich protein 1)
- NUPR1 (nuclear protein 1, transcriptional regulator)
- TNFRSF10B (TNF receptor superfamily member 10b)
- ISG15 (ISG15 ubiquitin like modifier)
- WLS (Wnt ligand secretion mediator)
- CCPG1 (cell cycle progression 1)
- ASS1 (argininosuccinate synthase 1)
- EPB41L4B (erythrocyte membrane protein band 4.1 like 4B)
- CCDC92 (coiled-coil domain containing 92)
- 1060P11.3
- C6orf62 (chromosome 6 open reading frame 62)
- EPRS1 (glutamyl-prolyl-tRNA synthetase 1)
- TRIM22 (tripartite motif containing 22)
- PCK2 (phosphoenolpyruvate carboxykinase 2, mitochondrial)
- GPR137B (G protein-coupled receptor 137B)
- ZBTB18 (zinc finger and BTB domain containing 18)
- TIGAR (TP53 induced glycolysis regulatory phosphatase)
- FHL2 (four and a half LIM domains 2)
- SLC17A5 (solute carrier family 17 member 5)
- DPP4 (dipeptidyl peptidase 4)
- WFDC1 (WAP four-disulfide core domain 1)
- DRAM1 (DNA damage regulated autophagy modulator 1)
- LAMA3 (laminin subunit alpha 3)
- SOX9 (SRY-box transcription factor 9)
- SAT1 (spermidine/spermine N1-acetyltransferase 1)
- DYRK3 (dual specificity tyrosine phosphorylation regulated kinase 3)
- SYBU (syntabulin)
- ANKRA2 (ankyrin repeat family A member 2)
- OPTN (optineurin)
- LCN2 (lipocalin 2)
- BEX4 (brain expressed X-linked 4)
- HMOX1 (heme oxygenase 1)
- ATF3 (activating transcription factor 3)
- RPS27L (ribosomal protein S27 like)
- YARS1 (tyrosyl-tRNA synthetase 1)
- AVPI1 (arginine vasopressin induced 1)
- H2BC5 (H2B clustered histone 5)
- LAMP3 (lysosome associated membrane protein 3)
- SLC30A1 (solute carrier family 30 member 1)
- SH3YL1 (SH3 and SYLF domain containing 1)
- H2BC12 (H2B clustered histone 12)
- TPP1 (tripeptidyl peptidase 1)
- SLC67A1 (solute carrier family 67 member 1)
- ASNS (asparagine synthetase (glutamine-hydrolyzing))
- WIPI1 (WD repeat domain, phosphoinositide interacting 1)
- FAS (Fas cell surface death receptor)
- GDF15 (growth differentiation factor 15)
- DDB2 (damage specific DNA binding protein 2)
- LONP2 (lon peptidase 2, peroxisomal)
- MVP (major vault protein)
- SESN1 (sestrin 1)
- MAF (MAF bZIP transcription factor)

Decreased expression (175):
AEBP1, ANP32E, APOBEC3B, ARL6IP1, ASF1B, ASPM, ATAD2, AURKA, AURKB, BIRC5, BRCA1, BUB1, BUB1B, CA12, CALB2, CALM3, CARHSP1, CCN1, CCNA2, CCNB1, CCNB2, CCNE2, CD24, CDC20, CDC25A,
CDC6, CDCA3, CDCA8, CDK1, CDKN3, CDT1, CENPA, CENPE, CENPF, CENPM, CENPN, CENPU, CEP55, CHAF1A, CHEK1, CIT, CKAP2, CKS1B, COL6A2, CSE1L, CSRP2, CXCL1, DBF4, DCK, DEPDC1,
DHFR, DLGAP5, DNAJC9, DONSON, DSCC1, DTL, E2F8, ECT2, ENPP2, ESPL1, EXO1, EZH2, FABP5, FABP7, FANCG, FANCI, FBXO5, FEN1, FOXM1, GAL, GINS1, GINS2, GINS3, GPX3, GTSE1,
H2AX, H2AZ1, H2AZ2, HJURP, HMGB1, HMGB2, HMMR, HNRNPD, IGF2BP3, IGFBP4, KIF11, KIF14, KIF15, KIF18B, KIF20A, KIF23, KIF4A, KIFC1, LBR, LMNB1, LMNB2, LTF, MAD2L1, MCM10, MCM2,
MCM3, MCM4, MCM5, MCM6, MCM7, MELK, MKI67, MSH6, MYBL2, NCAPD2, NCAPG, NCAPG2, NCAPH, NDC80, NEIL3, NEK2, NSD2, NUP85, NUSAP1, OIP5, PARP2, PBK, PCLAF, PGAM1, PIMREG,
PLK1, PLK4, PODXL, POLA2, POLE2, PRC1, PRG2, PRIM1, PTTG1, RACGAP1, RAD51, RAD51AP1, RFC2, RFC3, RFC4, RFC5, RGS2, RNASEH2A, RRM2, S100A8, S100A9, SELENOP, SHCBP1, SKP2, SMC2,
SMC4, SPAG5, SPARCL1, SPC25, STMN1, TACC3, TIMELESS, TIMP3, TK1, TMPO, TOP2A, TPM4, TPX2, TRIP13, TTK, TUBB, TYMS, UBE2C, UBE2S, VCAN, VRK1, VSNL1, WDHD1, YKT6, ZWINT
